Organism: Rattus norvegicus
Source: Enrichr library DrugMatrix
Set type: genes differentially expressed in rat or human cells and tissues after a compound
Resource: https://ntp.niehs.nih.gov/drugmatrix/

Up-regulated or higher (292):
A2m, Abat, Abcc2, Acadl, Acox1, Acox2, Adh1c, Adi1, Adipor2, Adora3, Adtrp, Aif1, Aifm1, Akr1c14, Alb, Alcam, Amacr, Amigo3, Ammecr1l, Ang, Aox1, Apcs, Apoa1, Apoa2, Apoa5,
Asgr1, Asic3, Atp5mc1, Atp5mc3, Atp6v0b, Atp6v1h, Baat, Bcap31, C1s, C3, C4bpa, C4bpb, C9, Canx, Capn15, Ccdc47, Ccl6, Ccng1, Cd1d1, Cd302, Cdc42, Cdc50a, Cdh17, Cdo1, Cfi,
Chka, Cideb, Cisd1, Clk4, Cltc, Coa5, Comt, Cox14, Cox19, Cox7b, Cp, Cpb2, Cpn1, Cpne3, Cpt1a, Cstb, Ctsf, Ctsl, Cul3, Cxcl1, Cxcl12, Cyp1a2, Cyp2c6, Cyp51, Degs1,
Depp1, Derl1, Dhrs1, Dnajb9, Dnajc3, Dus1l, Dusp2, Eef1b2, Egfr, Eif2s1, Eif2s2, Eif5, Emc3, Enpp2, Enpp3, Ephx1, Erlin1, Etf1, F10, F5, Fabp7, Fads1, Fahd2a, Fam91a1, Fbxw5,
Fetub, Fgb, Fh, Fkbp11, Fmo5, Fndc3a, Fndc3b, Fth1, Fyttd1, Gbe1, Gc, Gch1, Gda, Ghdc, Glod5, Gnpnat1, Gpn1, Grhpr, Gtpbp2, Gusb, Hadhb, Hexa, Hmga2, Hmox1, Hnrnpm,
Hp, Hprt1, Hsd3b7, Hspa5, Hspa8, Idi1, Inmt, Itih3, Itih4, Itm2c, Ivd, Katnbl1, Kcna2, Klf9, Kmo, Lamp1, Lcn2, Lman1, LOC120101643, Lrp6, Ltap1, Lurap1l, Lypla1, Magt1, Manf,
Mapk14, Marchf6, Mat1a, Mbl1, Mfsd2a, Mgat3, Mgmt, Mgst1, Mrpl17, Mrpl41, Mrps5, Msmo1, Msrb1, Mtarc2, Myd88, Nap1l4, Ndufa3, Ndufb11, Ndufb7, Ndufs7, Nherf1, Nin, Nit1, Nit2, Nlgn2,
Npm1, Nr0b2, Nudt4, Nupr1, Orm1, Osgin1, P4hb, Pabir1, Pccb, Pck1, Pdia4, Perp, Pgrmc1, Pigr, Pld2, Plg, Popdc2, Ppp1ca, Ppp3ca, Prdx1, Prkd3, Psma2, Psma4, Psma6, Psmb2,
Psmb3, Psme4, Pttg1ip, Pxmp2, Rab17, Rab29, Rai14, Rarres2, Rbbp7, Rbm25l1, Rbm8a, Retreg1, RGD1561181, RGD1565157, RGD1565889, Rnf19a, Rpl10, Rpl23, Rps20, Rpsa, Rtcb, S100a16, S100a4, Sar1b, Sdc2,
Sdf2l1, Sds, Sec11a, Sec11c, Selenof, Selenop, Selenow, Sephs2, Serp1, Serpina10, Serpina3n, Serpind1, Serping1, Serpini2, Shmt2, Slc2a2, Slc38a2, Slc38a4, Slc40a1, Slco2b1, Snrnp25, Snx5, Sod1, Sod2, Sparc,
Spon2, Srd5a1, Srek1ip1, Srsf5, Ssr3, Stat3, Stau1, Sub1, Sult2a1, Tacr1, Tfam, Tmem183a, Tnf, Tollip, Trap1, Trnt1, Tspan12, Tusc3, Tyrobp, Ube2b, Ube2g2, Ubqln1, Ugp2, UGT1A6, Upb1,
Urah, Uso1, Usp2, Vdac2, Vdac3, Vkorc1, Vom2r40, Vps51, Vtn, Wdr83os, Yipf1, Yipf5, Ypel3, Zc3h7a, Zfand6, Zfp36l1, Zfp598

Down-regulated or lower (308):
Aadac, Aadat, Abcc6, Abhd14b, Acaa1b, Acaa2, Acadvl, Acly, Acsl4, Adra2b, Agt, Ak2, Ak3, Akr1a1, Akr1d1, Alad, Alas2, Aldh3a2, Aldh6a1, Alg5, Amfr, Ankrd13c, Apoc1, Apoe, Aqp5,
Arap1, Arf5, Arhgef19, Arhgef28, As3mt, Asgr2, Tat, Atp5f1d, Atp5po, Avpr1a, Banf1, Bckdhb, Bkgd, Bri3, Bsg, C1qc, C7h8orf82, Camk1, Cavin3, Ccl22, Cd3d, Cd74, Cdipt, Ceacam1, Cela1,
Ces1e, CES5, Churc1, Clcn1, Clpx, Clta, Cmbl, Cmc1, Commd5, Copb2, Cops4, Cops6, Cops9, Crot, Csad, Csrp1, Cxcl9, Cyb5a, Cycs, Cyp2a2, Cyp2c11, Cyp2c22, Cyp2e1, Cyp3a18, Cyp3a23-3a1,
Cyp3a9, Dab2ip, Dcxr, Ddc, Dgat2, Dhrs3, Dio1, Dnajc15, Dnpep, Dpyd, Dpys, Dync1i2, Dynll1, Dynll2, Echdc2, Eef2, Eif4a1, Emc2, Ephx2, Etfb, Ethe1, Fabp1, Fah, Fasn, Fbxo9,
Fcgrt, Fmo1, Fst, Furin, G0s2, G6pc1, Gamt, Gchfr, Gck, Gclc, Gjb1, Glul, Glyatl2, Gnmt, Gpalpp1, Gsr, Gsta2, Gstm1, Gstt3, Gtf2b, Haao, Hacl1, Hadh, Hao2, Hmgn1,
Hnrnpk, Hoga1, Hpn, Hrg, Hrk, Hsd17b2, Hsd17b6, Hspb8, Hspe1, Iah1, Ibsp, Icam1, Id3, Immt, Insig2, Irf9, Isca2, Isoc2b, Jade1, Kank1, Kdelr1, Kgd4, Khk, Klf15, Pnp,
Kmt2b, Kynu, Lamtor1, Lamtor2, Lamtor4, Ldha, Ldhal1, Lhpp, LOC498277, Ltv1, Mag, Map2k5, Marveld1, Mcee, Mdh2, Mfn2, Mgat4b, Micos10, Mif, Mpst, Mrfap1, Mrpl15, Mrpl30, Mrpl53, Mrps16,
Mrps24, Mrps25, Mtarc1, Mterf4, Myadm, Ndufa10l1, Ndufa5, Ndufb5, Ndufb8, Nedd8, Ninj1, Nme2, Nme3, Nnt, Nr1h4, Nrep, Nsdhl, Nt5e, Pacc1, Pacsin3, Pah, Papss2, Park7, Pcbp1, Pdcd6ip,
Pdia3, Pecr, Peli1, Pemt, Pgk1, Phb2, Phlda3, Pitpnb, Pkdcc, Pklr, Plau, Pmvk, Pnpla2, Polr2i, Ppif, Ppp1cc, Ppp1r3c, Prdx2, Prelid1, Proc, Prodh2, Prph, Psma1, Psmc1, Psmc2,
Psmd3, Psme1, Pts, Pyroxd2, Rack1, Raly, Rbis, Rbp1, Rcbtb2, Rdh11, Rdh16, Rdh7, Reep6, Reln, Retsat, RGD1309362, RGD1564906, Rida, Rnase4, Rpl10a, Rpl12, Rpl18, Rpl39, Rpl6, Rps17,
Rps3a, Rps6, Samm50, Sccpdh, Selenbp1, Serpina3c, Serpina3m, Sert1, Sf3b2, Sigmar1, Slc10a1, Slc22a1, Slc25a10, Slc25a25, Slc26a8, Slc27a2, Slc35b4, Slc38a3, Smad5, Snx3, Spp2, Ssna1, Stac3, Stard10, Stradb,
Sult1a1, Sult1e1, Swi5, Tbca, Tcea3, Tcp1, Tfrc, Tln2, Tmed2, Tmed7, Tmed9, Tmem14c, Tmem176a, Tmem205, Tmem223, Tmem256, Tnfaip1, Tnfrsf9, Tns1, Tprg1l, Tpt1, Tsc22d1, Tst, Tuba1b, Tubb4b,
Ugt2b15, Uqcrh, Use1, Vps25, Wbp1l, Wsb2, Xpo7, Xylb

Set: Allyl Alcohol-16 mg/kg in Saline-Rat-Liver-1d
